Organism: Homo sapiens
Source: CM4AI KOLF21J CRISPRi Gene Perturbation Atlas, Harmonizome

Up-regulated genes (228):
AADACL4, ABCA4, ABT1, ADAM12, ADGRG7, AICDA, ALOX5AP, ALPG, ALPK2, ANGPTL4, ANKLE1, ANXA5, ARHGAP20, ARHGAP35, ARSH, ART1, ASIC3, ASPHD1, ATP5F1D, AVL9, AVPR1B, AWAT1, BSPH1, BTBD16, C1orf162,
C2orf78, C5orf46, CA6, CATIP, CATSPER3, CCDC126, CCR4, CD22, CEACAM20, CEP162, CHRD, CHRDL2, CLRN1, CLRN2, CMTM5, CNTFR, COMP, CPA4, CRB1, CRX, CSDC2, CSF3R, CSNK1E, CXCL6, DAW1,
DCAF8L2, DCN, DLL4, DNAAF1, DPF3, DUT, EBLN1, ECHDC3, ECSIT, EHF, ELAVL4, ENDOU, EPGN, EVPLL, FBH1, FFAR4, FGF9, FGFBP1, GALNT5, GDF6, GJB2, GLT6D1, GOSR1, GPR151, GPR39,
GPR62, GYPB, H2BW1, HES5, HGD, HHIPL2, HMGCL, HOMER3, HORMAD1, HPCAL4, HSD11B1, IFT88, ISLR, ISYNA1, ITGAM, KCNE1, KCNE5, KDELR2, KIAA1755, KISS1, KLF17, KLK3, KRT78, L3MBTL1, LAPTM5,
LCN1, LENEP, LGALS14, LOC124902436, LOC124903372, LPAR5, LRRC25, LRRC4C, LRRC63, LSM6, LYST, MB, MCTS2, MEIOC, MORC1, MPC1, MS4A4E, MTDH, NAA11, NAT14, NAV2, NCSTN, NECTIN4, NEURL3, NLRP6,
NR4A2, OAS1, ODAPH, OR10A3, OR13G1, OR14A16, OR1C1, OR2A1, OR2AT4, OR3A1, OR4F17, OR51B5, OR7D2, P2RX6, PATE4, PAX5, PBX3, PCDH12, PCDHGA10, PDE10A, PDIA2, PDZK1IP1, PITRM1, PITX2, PITX3,
PIWIL1, PLAAT2, PLD6, PLIN1, POMK, PPBP, PPEF2, PPIE, PRDM13, PRF1, PSMB2, PTPRH, PTPRK, QNG1, RASSF10, RFK, ROM1, RSAD2, SAMD7, SBK1, SBSN, SCGB3A1, SCN2B, SCNN1D, SCTR,
SELP, SERPINB4, SERTM2, SGCA, SH2D5, SH3BGRL2, SHOC1, SIRPA, SLC17A2, SLC22A31, SLC26A9, SLC38A3, SLC39A12, SLC46A2, SLX1A, SMAD4, SNU13, SP9, SPINK14, SPINK9, SRXN1, ST18, ST8SIA6, STAM, STMND1,
SULT1A4, SYTL2, TAF1C, TAS2R5, TEKT5, TEX19, TGM5, TIMP1, TMEM37, TMEM89, TMPRSS15, TRIM31, TRMT1, UHRF1, VCL, VSIG8, VWA3B, WASHC4, WDR93, XCL1, ZFPM2, ZNF236, ZNF324B, ZNF354C, ZNF679,
ZNF804A, ZPBP, ZPLD1

Silenced gene: ZNF273
